# FTX-ASO_G0230590_AD_02-DEGs

Organism: Homo sapiens
Source: Enrichr library FANTOM6 lncRNA KD DEGs
Set type: genes differentially expressed after knockdown, knockout, mutation or overexpression of the named gene
Resource: https://fantom.gsc.riken.jp/6/

Up-regulated or higher (10):
- CES2 (carboxylesterase 2)
- GASK1A (golgi associated kinase 1A)
- KRABD1 (KRAB domain containing 1)
- MIR4444-2 (microRNA 4444-2)
- NIFK (nucleolar protein interacting with the FHA domain of MKI67)
- RPL10P9 (ribosomal protein L10 pseudogene 9)
- S100A2 (S100 calcium binding protein A2)
- S100A6 (S100 calcium binding protein A6)
- SOX9 (SRY-box transcription factor 9)
- UBXN6 (UBX domain protein 6)

Down-regulated or lower (368):
LSM14A, LAMC1, EFNB2, TBC1D20, SENP5, DNAJC1, DGAT1, IL6ST, EPC2, KIFC3, IMPA2, GAPVD1, OSBPL10, SEC24D, MOCOS, MIR3193, MAPK8IP3, AP2A2, PHF20L1, BTBD9, PHLPP2, CXCL14, TMEM268, PRR16, CRYBG3,
DHRSX, SIX2, SELENON, DCAF10, EGLN1, PDXK, MICALL1, PITPNM1, DENND4B, UGCG, SLC30A4, UBR4, SCAF4, ZMYM4, CCDC92, AGPS, SNX18, WWC2, DOCK5, MAP4K3, SYNC, PPTC7, SOCS5, SNX9, MYLIP,
SAMD8, RALGAPA2, TEX2, VASH1, ITPR2, GADD45GIP1, GTF2E2, GAMT, USP24, GTF2IP4, ITGB3, ZNF236-DT, SIK3, LIFR, PXMP2, TMEM250, GTF3C4, PINK1, MOGS, TRPS1, SLC23A2, NEURL4, ITGA11, ZHX1-C8orf76, CLIP1,
CD248, ASAP2, ZNF746, HOXD8, LMBR1, PARP6, SHISA4, COL4A2, RUFY3, UST, PLXNA1, UBE2J2, BDNF, RNF103, PDZD8, VPS4A, WEE1, SIPA1L2, PITX1, PPP1R21, KCTD17, PSME4, TBC1D8, METTL25B, DNLZ,
EIF2AK1, ZHX3, PTP4A3, TLCD1, LOC102723728, KRT10, NECTIN1, ST3GAL5, SLC37A3, SLC16A3, AGO1, ADPGK, SETD2, TPGS1, TEX261, IFNGR2, MYO9B, FAM234A, CRAMP1, CHKA, ARHGEF18, ADAMTS10, STIMATE-MUSTN1, MYPOP, FOXF2,
UNC119B, EFCAB14, UCK1, IRF2BP1, KMT5B, ARRDC4, MFSD6, DEXI, MARVELD1, SLC2A1, APP, C19orf47, CAPN5, NAA30, CNOT11, PACS1, TMEM164, UBXN2A, SULF2, SIAH2, RFTN1, MACF1, FNDC3B, NIPA1, GLIS2,
BACE2, MEIS3, L1CAM, APBA1, TP53I11, CCN1, DENND3, LETM1, BMPR1A, PPP2R5A, PLAGL1, COL4A1, CERK, TRADD, RRP1B, PGRMC2, MICAL2, CTSZ, KLHDC2, IL13RA1, DAG1, CCNL2, TNKS2, FTX, ROCK2,
PIEZO1, KIF3B, CLIP4, CCNG2, HIC1, BMP1, ANKRD17, KIF7, ME3, PAIP1, ACE, NCOR1, CRELD2, PKD2, ZNF202, ARHGAP39, WWP1, LONP1, NACC2, XBP1, DENND6A, RECK, MTERF3, SSH1, TRPC4AP,
WASF1, B3GLCT, CRIM1, INAFM2, MYO1C, RGS12, LRP5, MAP3K1, BLTP1, VPS26B, MRGBP, SLC7A5, SIN3B, SIAH1, P3H2, SYNJ2, XPO6, NTN4, HIBADH, LAMA5, MSRB2, C6orf47, C1orf198, TMCC1, P3H4,
TRPC3, NSD1, SPPL2A, CEBPG, SUDS3, NSD3, JAK1, HSF1, SLC41A2, BMPR2, AZIN2, ELFN1, PTPRN, BCAM, DIAPH1, PTPN1, NAPRT, AP4E1, FLYWCH1, RHOBTB3, LRP11, FOXO3, LRRC8D, INO80, RAB40C,
SHROOM3, PIAS2, RNF130, CARNMT1, LZTS1, NEK7, ANKLE2, TTC28, PPP2R5B, GRK6, SURF1, ATP11B, IPMK, ACSS1, MMP17, PIGX, ITSN2, BIN1, ANKRD52, KCNG1, EEIG2, NBEA, YPEL3, ZNF652, ZNF639,
WIPI1, TRRAP, ZNF687, KRAS, BCAR3, STAT5B, MYO1B, USP31, SLC66A1, CSF1, BMAL2, PIK3R2, MCU, TMEM47, SPATA6, NECTIN2, EDC4, TTBK2, ZZEF1, EXT2, IQCE, MAFK, KLHL5, REV1, MAML1,
MAP4K5, ATPAF1, NT5C3B, SIRPA, MACROD2, SMAD1, RDH10, AGBL5, ITPK1, DICER1, ATXN7, HES4, MEGF6, WASF3, SRF, CNKSR3, DAAM2, PSIP1, BLTP2, ADIPOR1, MORC4, LRP6, PRKCI, PLEKHO1, KIAA0232,
TEF, ANO4, TAOK1, PLEKHA1, ARFGEF2, PIEZO2, GAK, TARS3, PHYKPL, LPGAT1, STIMATE, BIRC6, LRRC1, POLG, FBN1, ABLIM1, EIF4ENIF1, FOSL2, AKAP17A, ITGAV, ZDHHC2, SLC25A1, KCTD3, ADGRA3, RCE1,
STK40, NOMO1, NEO1, NAV1, MIR31HG, RAB40B, TYRO3, CLK2, KLF3, CEBPD, CCNYL1, RNASET2, MYO5A, USF3, OLFML2A, USP48, RASSF3, IGFBP2
